# GSE135350 3 V 7 DEXAMETHASONE HUMAN

Organism: Homo sapiens
Source: Enrichr library RummaGEO DrugPerturbations 2025
Set type: genes differentially expressed after treatment with a drug or compound
Resource: https://rummageo.com/

Up-regulated or higher (408):
NDRG4, FOXL2, EHHADH, TDRD9, NHLRC1, PRR12, CCN2, SORL1, ZBTB16, PPM1K, IQGAP2, WASF2, CLHC1, SPATA20, RHOC, FAM219B, GASK1A, TRMT9B, GSTM1, HLA-DMB, OR4D9, SCNN1A, AKAP9, PDE1C, CCDC7,
PDGFRB, GPC2, SOD2, PTPRM, SLC27A1, BAZ2B, TNFRSF13C, ARHGAP9, PIGU, HDAC7, AKAP13, CD74, IFNLR1, PYROXD2, SEPTIN1, LDLRAD4, CHKA, RECK, GOLGA6A, ANKRD33B, MTUS1, TMCC3, COX19, ADAMTS17, OGT,
NPIPB13, PRUNE2, OR2L5, HLA-DMA, HYAL3, ANKRD26, TRPC4, CD58, IRS2, TCL1A, CORO2B, TESK1, SCG2, KLF9, AFF1, TACC2, LRRN4CL, ZNF318, SHANK1, SEC62, SSBP2, CNOT3, LUC7L3, SYCP2L, NT5DC2,
IRX2, B3GAT2, RNF213, HLA-F, HECTD2, SMAP2, OR2G6, DTHD1, OR14J1, PRKN, SLC7A11, TSC22D3, DSCAM, ARSG, SOCS2, CCDC6, LONRF1, CD53, EXOC4, SMAD7, SLFN5, RCSD1, SLC27A3, HLA-DQB2, COL4A4,
TAPT1, TAMALIN, UTP14C, P4HA1, ZC3H12D, NAALADL2, TMEM63A, CADM2, DECR1, CASTOR1, WASHC4, BTBD3, NPIPB2, EFEMP1, PHACTR1, NEK5, RANBP10, NHERF2, SYNE3, TBL1Y, TXNIP, PNISR, VMAC, LILRB4, VSIG10,
FAM227A, IMPG2, APOBEC2, AKR1B1, ARHGAP29, SPPL2B, AFF4, ZNF608, GRK7, ARSD, MNAT1, EMP2, SLC75A1, BACH2, CREBRF, NKAIN3, MIOX, RAB17, NDUFAF6, LAPTM5, OR1D2, CRIPTO, KCNH8, OR7C1, COBL,
AGPS, ZNF814, OR7A5, CCDC107, ZNF704, ATM, SLC38A1, RHPN1, PALM2AKAP2, NDRG1, HLA-DRB1, PLCB4, HLA-DRB3, MT1X, UBASH3B, VPS28, CCDC186, ULK3, GNPTAB, BTG2, MEF2A, GSN, HLA-DOA, PTPN1, NUMA1,
ZNF416, AHDC1, MAML3, IRAK4, CHD9, TUT4, PDGFRL, CLEC18A, COL12A1, SLC6A1, SPTBN1, TMEM217, TCERG1L, GJA3, CDK17, HLA-DRA, POU2F2, DDX17, GNAS, TRIM49D2, CCDC121, GLUL, SLC44A1, TPST1, PRKD2,
MZB1, SESN3, RNF44, NPIPB6, PHF20L1, NFKBIA, RBM12B, NMNAT3, CD72, VAV3, IL6ST, GOLGA8H, DNAJC25-GNG10, ARGLU1, NIPAL2, SMIM3, ZNF562, OR2M3, DPEP1, DKK1, H2AC6, MYO15B, CXCR4, SLC1A3, ARPP21,
NCKAP1L, TP53INP1, TMEM100, OSBPL5, MORC3, RAPGEF5, NPHP3, STAT5B, TNRC6B, EZR, ERICH1, HPS4, IGFBP7, ZEB2, POLI, BMP2K, TTC22, ZSCAN30, FARP1, ZDHHC15, FGFR1, ISG20, PLCG1, SLC9A4, KMT5B,
PREX1, TSPAN14, SBK2, TACC1, SEL1L3, MYLK, TCTN1, NUDT4, FLACC1, CDKN1B, CHFR, FOXL2NB, GNG7, LGALSL, USP24, NIBAN3, ITGA6, CATSPERT, NR1D1, FKBP5, SSH2, BTG1, WSB1, SEPSECS, EFHC1,
PAG1, CD36, CYTH3, CTNNB1, F2RL3, RNASET2, RCAN1, KANK1, MYO18A, SNAP25, FGD2, PCCA, INSR, SMIM14, PLS3, NAPRT, STAG3, NFATC1, DENND6A, TMEM131L, ESYT2, CDK9, GZMA, JMJD1C, SPRY1,
RASSF4, WDR6, MED13L, ZNF75A, RADIL, NR3C1, HGSNAT, FAM43A, SYTL2, IFT80, SERTAD1, SERINC2, DMD, ARID1B, DCAF8, HLA-DPA1, RBM20, ZMAT1, AKNA, TIA1, ELOF1, ETS2, ARHGEF7, NPY, GSDME,
CLIP1, TMC1, FLII, ADCY4, GLYAT, PAQR3, LRRC3B, OR2T12, TOX, ERG, JAK1, CPNE2, BAZ2A, TRAK2, RASSF10, ZFP36L2, BNC2, PRG2, MYO5C, AMOT, BAALC, ZIC2, ZNF75D, PATL2, SLC49A3,
ECM1, SEC14L1, BCL2L11, PTH1R, ATP4B, RNF123, ADD3, LRRFIP1, LOXL4, AQP7, FAM53B, ZC3H11A, ZBED5, BEST3, NCF4, DYNLL1, TARBP1, UTRN, ZNF300, QRSL1, IRAG2, PFKL, BTNL9, INTS6L, ABCC9,
RASD1, DMPK, PCDH9, SECISBP2L, TNK2, PIK3IP1, WDR37, F11R, DGKD, SORT1, DENND3, LAIR1, KRABD5, KIF13A, ATOSA, FGD4, GCSAM, ITGA8, WWC3, TGFBR2, PCMTD1, CCNL2, SCML4, CIITA, STAB1,
IZUMO1, FBXW7, SMARCA2, RHOBTB3, ARAP2, GDF7, RGS19, HNRNPH2

Down-regulated or lower (346):
ABCF1, AK1, AK2, AKAP12, ARF3, ARHGAP11A, ARK2C, ARL4C, ARMC1, ASPM, ASZ1, ATAD2, ATAD5, ATP5MC1, ATP5MC3, ATP5MF, ATP5MJ, ATXN10, AURKA, AURKB, BAMBI, BAZ1B, BCAT1, BCL11A, BCL2,
BIRC5, BRCA1, BRCA2, BRIP1, BUB3, CACYBP, CBX2, CBX3, CCND3, CCT3, CDC25A, CDC6, CDCA2, CDCA8, CDK1, CDK5RAP2, CDKN3, CDT1, CENPE, CENPF, CENPI, CENPU, CEP152, CEP55, CFAP107,
CHAF1A, CHCHD10, CHORDC1, CHRNA9, CIMIP2A, CIP2A, CKAP2, CLEC2D, CMSS1, CMTM7, CNIH4, CNKSR3, COX7B, COXFA4, CYCS, DBF4, DDX24, DDX56, DEK, DHFR, DIAPH1, DKC1, DNAAF3, DNAJC5, DNAJC8,
DNMT1, DONSON, DRAXIN, DTL, DYNC1H1, EIF2S2, EIF3CL, EIF5, EIF5AL1, EIF5B, ELOB, EMG1, ENOSF1, ESCO2, EZH2, FABP5, FAM111B, FANCA, FANCD2, FANCI, FARSB, FBL, FBN1, FOXA2, FOXO1,
FOXRED1, FUS, GABBR2, GADD45GIP1, GCSH, GGH, GINS2, GMNN, GNL1, GNL2, GOLGA8Q, GPATCH4, GPD2, GPT2, GRWD1, HACD3, HELLS, HJURP, HMGB3, HMGN2, HMMR, HNRNPA0, HSP90AA1, HSP90AB1, HSP90B1,
HSPA5, HSPA9, HSPD1, HSPE1, HSPH1, IKZF2, INIP, ITGB3BP, ITPRIPL1, IVNS1ABP, JCHAIN, JPT1, KCNH6, KCNK12, KHSRP, KIF11, KIF14, KIF15, KIF20B, KIF22, KIF4A, KLHL8, KNL1, KPNA2, KPNB1,
LDHA, LRIF1, LY6G5B, LYAR, MAD2L1, MAP1B, MAP2K6, MAP3K20, MARS1, MBNL1, MCM10, MCM4, MCM5, MCM6, MCM7, MCM8, MEIS2, MIF4GD, MKI67, MLEC, MPHOSPH6, MRPL14, MRPL15, MRPL20, MRPL40,
MRPL41, MRPL51, MRPL52, MRPL57, MRPS10, MRTO4, MTCH2, MTFR2, MTHFD2, MUSK, MXD3, NAA10, NASP, NCAPG, NCAPH, NCR3LG1, NDUFA9, NDUFB2, NDUFB9, NDUFS6, NELL1, NME1, NOG, NOP56, NPM1,
NRP2, NUCB2, NUCKS1, NUDT8, NUP93, NUSAP1, PA2G4, PAQR4, PBK, PCLAF, PDAP1, PDIA3, PDIA6, PDRG1, PDS5A, PET100, PGK1, PHGDH, PHLDB2, PIGL, PIMREG, PLK1, PMAIP1, POLD2, POLE,
POLR1G, POLR2E, POLR2I, POLR3K, PPHLN1, PPIF, PPM1G, PRMT1, PRR11, PRXL2A, PSMA4, PSMA7, PSMC1, PSMD1, PSMD14, PSMD8, PSME2, PSME3, PTMA, PTTG1, RAB33B, RAB8A, RABGAP1L, RAD51, RAN,
RANBP1, RANGAP1, RBBP8, RBM8A, RBMX, RFC3, RNASE1, RNF187, RPA3, RPF2, RPS27L, RRM1, RRM2, RUMY1, SAE1, SAPCD2, SARS1, SASS6, SELENOK, SEPTIN6, SERBP1, SET, SGO1, SGO2, SHMT2,
SIVA1, SLC16A1, SLC19A1, SLC35F1, SLC36A4, SLC7A1, SLIRP, SMARCC1, SMC1A, SMC3, SMC4, SNRPB2, SNRPC, SNRPD2, SNRPG, SNU13, SORD, SOX4, SSRP1, STMN1, STOML2, SUPT16H, SUPT4H1, SURF6, SYNCRIP,
TDP1, TEDC2, THEM6, THOP1, TIMM13, TMED9, TMEM97, TNFAIP8, TNPO1, TOP2A, TPI1, TPM3, TPX2, TRA2B, TRAP1, TRAPPC2L, TRAPPC4, TTF2, TUBA1A, TUBA1C, TUBB, TUBB4B, TUFM, UBE2S, UCHL5,
UGT1A7, UGT3A2, UQCRFS1, UQCRQ, USP1, UTP4, VEGFB, VMA21, VPS35, WDHD1, WDR43, XPO7, XRCC2, XRCC6, YBX1, YEATS4, YIPF2, YWHAQ, ZBED3, ZNF232, ZWILCH

Study: GSE135350
